Organism: Homo sapiens
Source: Harmonizome dataset LINCS L1000 CMAP Chemical Perturbation Consensus Signatures
Set type: small molecule perturbation
Association: gene-small molecule associations by differential expression of gene following small molecule perturbation
Measurement: gene expression by L1000 assay

Increased expression (13):
- PAK1 (p21 (RAC1) activated kinase 1)
- LGALS2 (galectin 2)
- GATA1 (GATA binding protein 1)
- BMP8B (bone morphogenetic protein 8b)
- HCCS (holocytochrome c synthase)
- PIP5K1B (phosphatidylinositol-4-phosphate 5-kinase type 1 beta)
- DFFA (DNA fragmentation factor subunit alpha)
- PAEP (progestagen associated endometrial protein)
- METTL13 (methyltransferase 13, eEF1A N-terminus and K55)
- CD1D (CD1d molecule)
- FERMT1 (FERM domain containing kindlin 1)
- REXO5 (RNA exonuclease 5)
- CPT2 (carnitine palmitoyltransferase 2)

Decreased expression (20):
POLR2I, TBCB, CAPNS1, HAUS5, COX6B1, TMEM147, RBM42, NACA, MEOX2, ZNF529, IFITM3, OR7A5, CLIP3, LPP, LRFN3, LAMA4, GNAS, COL3A1, TPT1, KRT19

Gene set: BRD-K90004145
